6-azathymine-2466
Homo sapiens, Harmonizome dataset CMAP Signatures of Differentially Expressed Genes for Small Molecules

Set type: small molecule perturbation
Association: gene-small molecule associations by differential expression of gene following small molecule perturbation
Measurement: gene expression by microarray

Increased expression (100):
- ABCG1 (ATP binding cassette subfamily G member 1)
- ADAM2 (ADAM metallopeptidase domain 2)
- ADAMTS7 (ADAM metallopeptidase with thrombospondin type 1 motif 7)
- ADGRE3 (adhesion G protein-coupled receptor E3)
- ANGPT4 (angiopoietin 4)
- ANK3 (ankyrin 3)
- ANKEF1 (ankyrin repeat and EF-hand domain containing 1)
- ARMCX2 (armadillo repeat containing X-linked 2)
- ASIC4 (acid sensing ion channel subunit family member 4)
- BARX1 (BARX homeobox 1)
- BCL9 (BCL9 transcription coactivator)
- BIN1 (bridging integrator 1)
- BTD (biotinidase)
- CABIN1 (calcineurin binding protein 1)
- CAMKV (CaM kinase like vesicle associated)
- CBX8 (chromobox 8)
- CD5 (CD5 molecule)
- CD6 (CD6 molecule)
- CFHR5 (complement factor H related 5)
- CHRNA6 (cholinergic receptor nicotinic alpha 6 subunit)
- CIZ1 (CDKN1A interacting zinc finger protein 1)
- CLMN (calmin)
- COL1A2 (collagen type I alpha 2 chain)
- CST1 (cystatin SN)
- CTDSPL (CTD small phosphatase like)
- DDX6 (DEAD-box helicase 6)
- DIRAS3 (DIRAS family GTPase 3)
- DTX2 (deltex E3 ubiquitin ligase 2)
- ELAVL3 (ELAV like RNA binding protein 3)
- ENPP1 (ectonucleotide pyrophosphatase/phosphodiesterase 1)
- FAAH (fatty acid amide hydrolase)
- FCMR (Fc mu receptor)
- FGF13 (fibroblast growth factor 13)
- GNAZ (G protein subunit alpha z)
- GP5 (glycoprotein V platelet)
- GPR15 (G protein-coupled receptor 15)
- GPX2 (glutathione peroxidase 2)
- GRIK5 (glutamate ionotropic receptor kainate type subunit 5)
- GYG2 (glycogenin 2)
- H2AC18 (H2A clustered histone 18)
- HDAC7 (histone deacetylase 7)
- HGFAC (HGF activator)
- HLA-DMB (major histocompatibility complex, class II, DM beta)
- HLA-DPA1 (major histocompatibility complex, class II, DP alpha 1)
- HLA-DQB2 (major histocompatibility complex, class II, DQ beta 2)
- HOXA4 (homeobox A4)
- HUWE1 (HECT, UBA and WWE domain containing E3 ubiquitin protein ligase 1)
- IL6ST (interleukin 6 cytokine family signal transducer)
- KANK1 (KN motif and ankyrin repeat domains 1)
- KCNA5 (potassium voltage-gated channel subfamily A member 5)
- KLHL36 (kelch like family member 36)
- KRT85 (keratin 85)
- KRT9 (keratin 9)
- LILRB3 (leukocyte immunoglobulin like receptor B3)
- LRRC31 (leucine rich repeat containing 31)
- LTBP1 (latent transforming growth factor beta binding protein 1)
- MMP3 (matrix metallopeptidase 3)
- MPDZ (multiple PDZ domain crumbs cell polarity complex component)
- MRTFA (myocardin related transcription factor A)
- MS4A5 (membrane spanning 4-domains A5)
- NF2 (NF2, moesin-ezrin-radixin like (MERLIN) tumor suppressor)
- NFKBIB (NFKB inhibitor beta)
- NUP188 (nucleoporin 188)
- OLFML2A (olfactomedin like 2A)
- PALLD (palladin, cytoskeletal associated protein)
- PCDH11X (protocadherin 11 X-linked)
- PCDH11Y (protocadherin 11 Y-linked)
- PCDHGA10 (protocadherin gamma subfamily A, 10)
- PDGFRL (platelet derived growth factor receptor like)
- PDK4 (pyruvate dehydrogenase kinase 4)
- PMCHL1 (pro-melanin concentrating hormone like 1 (pseudogene))
- PODNL1 (podocan like 1)
- POU5F1B (POU class 5 homeobox 1B)
- PRB4 (proline rich protein BstNI subfamily 4)
- PRKACG (protein kinase cAMP-activated catalytic subunit gamma)
- PSD3 (pleckstrin and Sec7 domain containing 3)
- PSEN2 (presenilin 2)
- PSMD5 (proteasome 26S subunit, non-ATPase 5)
- PTCRA (pre T cell antigen receptor alpha)
- PTPRS (protein tyrosine phosphatase receptor type S)
- RIN2 (Ras and Rab interactor 2)
- SETBP1 (SET binding protein 1)
- SH3BP1 (SH3 domain binding protein 1)
- SLAMF7 (SLAM family member 7)
- SLC28A1 (solute carrier family 28 member 1)
- SLC9A3 (solute carrier family 9 member A3)
- SMG6 (SMG6 nonsense mediated mRNA decay factor)
- SMYD2 (SET and MYND domain containing 2)
- SNCA (synuclein alpha)
- SORBS3 (sorbin and SH3 domain containing 3)
- SPART (spartin)
- TBCD (tubulin folding cofactor D)
- THSD7A (thrombospondin type 1 domain containing 7A)
- TNXB (tenascin XB)
- TP53I11 (tumor protein p53 inducible protein 11)
- TRIM10 (tripartite motif containing 10)
- TRPC1 (transient receptor potential cation channel subfamily C member 1)
- TTC38 (tetratricopeptide repeat domain 38)
- ZNF235 (zinc finger protein 235)
- ZNF711 (ZFX family zinc finger ZNF711)

Decreased expression (97):
ABHD17B, ADAM15, ADGRE2, AGO3, AGPAT4, ANKRD36, ANKRD40, APBB1IP, ASAP1-IT1, ASB7, BNC2, CCNT1, CDK6, CDK9, CEP295, CPAP, CPTP, DCAF16, DEPDC1, DNAJA4, DOLK, EIF2S3, FBXW4P1, FLRT2, FNBP1L,
GNL1, GPR27, GPR63, GSDMD, GTF2I, GTF3C5, HMGB3P1, HROB, IPO8, IPPK, IREB2, IRS1, LRRK1, MAP3K20, MDM4, METTL8, MICAL3, MIS18BP1, MRTFB, MUL1, MYBL1, NCS1, NEAT1, OR7E47P, P2RY6,
PDP1, PNOC, POLH, POLR1F, PRKAB2, PRRC1, PRRG4, PTCD2, PUS7L, PWAR5, RAB3A, RHBDF2, RPAP1, SALL2, SCG5, SCRN3, SCUBE3, SENP7, SKI, SLC16A7, SLC44A1, SLC8B1, SMG1, SNX16, SPIN1,
SPRYD7, ST8SIA4, SUZ12P1, SYNC, THRAP3, TIMM50, TNFRSF10D, TNFRSF14, TRAIP, TRIM25, TRPS1, TTPAL, TXLNG, UBQLN4, UGCG, WWC2, ZNF124, ZNF350, ZNF510, ZNF552, ZNF675, ZNF770
